Set: CPC014 A549 6H-stk249718-10.0
Species: Homo sapiens
Database: Enrichr library LINCS L1000 Chem Pert
Set type: genes differentially expressed after treatment with a drug or compound
Resource: https://clue.io/

Up-regulated or higher (68):
NOX4 PSG3 ADRA1A HNRNPA3 FZR1 TRIM13 HTR5A ATP6V0E1 ETV2 ZRSR2 NABP1 UBQLN2 REEP4 CASP6 TAPBPL PPIA ANKRA2 AQP4 KCNK15 KDM4A IL16 CD44 ZNF93 KIF1B SDC1
KERA ATN1 JPT2 TIMP3 ITGA4 ZNHIT1 ARHGAP33 COL2A1 RELB MTERF4 EN1 ALG12 MSX1 TCP10L3 IL5RA C11orf71 IMPG1 GJB3 ZP2 MLEC CD4 HOMER2 KRT4 CRTAP RTN3
MELK NR4A1 PRCP PPFIBP2 ITPR1 CA3 HNF4G INTS9 IFT81 PBX1 DTL TNK2 CA4 CCL2 RAB11FIP2 HEMK1 DNMT1 CDC14A

Down-regulated or lower (24):
- TMCO1 (transmembrane and coiled-coil domains 1)
- CBX1 (chromobox 1)
- BRD3 (bromodomain containing 3)
- B3GALT1 (beta-1,3-galactosyltransferase 1)
- SATB1 (SATB homeobox 1)
- ADCK2 (aarF domain containing kinase 2)
- COMMD4 (COMM domain containing 4)
- BRF1 (BRF1 general transcription factor IIIB subunit)
- BCAT1 (branched chain amino acid transaminase 1)
- DNAJC16 (DnaJ heat shock protein family (Hsp40) member C16)
- CGRRF1 (cell growth regulator with ring finger domain 1)
- LINC00574 (long independently transcribed non-coding RNA 574)
- CCL19 (C-C motif chemokine ligand 19)
- RFX5 (regulatory factor X5)
- TP53BP1 (tumor protein p53 binding protein 1)
- CACNB1 (calcium voltage-gated channel auxiliary subunit beta 1)
- RECK (reversion inducing cysteine rich protein with kazal motifs)
- PIK3R4 (phosphoinositide-3-kinase regulatory subunit 4)
- APC2 (APC regulator of Wnt signaling pathway 2)
- ATP6V0E1 (ATPase H+ transporting V0 subunit e1)
- CPS1 (carbamoyl-phosphate synthase 1)
- DHRS2 (dehydrogenase/reductase 2)
- CPS1-IT1 (CPS1 intronic transcript 1)
- GTF3A (general transcription factor IIIA)
